Organism: Homo sapiens
Source: Enrichr library LINCS L1000 Chem Pert
Set type: genes differentially expressed after treatment with a drug or compound
Resource: https://clue.io/

Up-regulated or higher (31):
ITIH4, CALU, IL1R2, BCL7C, P4HTM, CD40, ABCF2, IDH3B, P4HA2, GNAS, ANK2, CSF2RA, CDC45, CAPG, ENDOU, SKP1, TAF1A, CCND2, CIB2, CYP2A7, C11orf71, ODR4, NOX4, JUN, KIF18B,
ACKR4, HMOX2, ANKRA2, TCF12, ACAT2, MTF2

Down-regulated or lower (26):
CAPN1 PRR15L AKR1C1 FEV UBE3C CLCNKB NRAS JMJD6 PCM1 FKBP1A ATP2A3 TACC2 HTATSF1 APOBR NPRL2 HFE SMNDC1 C2 CRY2 CCL5 CEP57 COQ8A CDK10 AURKA LPGAT1
JADE2

Set: CPC014 HT29 6H-BRD-K50387473-10.0
